Gene list: CPC003 HCC515 24H-hinokitiol-10.0
Species: Homo sapiens
Database: Enrichr library LINCS L1000 Chem Pert
Set type: genes differentially expressed after treatment with a drug or compound
Resource: https://clue.io/

Up-regulated or higher (163):
TANK, ERAL1, HNF4G, GNB2, APC, CYP3A43, USP15, MAPRE3, CDKN2D, NOP14-AS1, INTS9, ACAT2, HTR5A, ARHGEF3, ATXN3, ATP11A, C19orf53, AKT1, COL4A1, NALF2, GUF1, ASPH, AOC3, RNMT, SIRT3,
ITGA4, ARHGAP19, DHPS, HLF, AASS, EMG1, CNPPD1, GHR, SYK, LIMS1, GADD45B, CETN1, ELOVL2, MRM1, COLGALT2, EPS8L2, HDGFL3, ASRGL1, NKAPD1, GNAI2, FCGR3B, EI24, ADCY2, LONP2, CCDC81,
JPT2, UGT8, PTN, CDH3, CD300A, HUS1, CYP1A2, TAFAZZIN, CPD, EIF3M, KIR2DS5, BTD, NUDT21, HDC, AP3D1, FOXG1, APC2, CACNA1G, ADAMTS8, WASHC3, CD3E, IFNAR1, JMJD7, CEP76, EZH2,
AMDHD2, COL9A3, BAP1, GTF2H3, TRIM13, CAPN10, RFX5, HUNK, ZC3H7B, GTPBP1, ID4, STIMATE, PDGFRA, EFHC2, DBI, RAD50, IFT122, CDC42EP1, RNASET2, BLZF1, WSB1, PTP4A2, CYP2A6, APOBEC3A, FLJ42627,
CCR9, PLCE1, FBXL12, CLEC4A, APOE, CCL25, PKP3, NQO2, NPHP4, HGD, ACVR1, PAX4, CCND2, TRMT5, GRN, EXOSC9, KCNJ3, EPM2A, TDRD3, CST8, RAP1GAP, DPYSL4, ABCA4, GNAT1, AKR1B1,
TAF1A, NOSIP, PSMB8, KCNQ2, ARSD, CDC40, FGA, ICA1, ARHGAP22, CACNA1D, PRDX3, MPC2, APOBEC3B, GRK6, BTBD3, ITPR1, CALU, TCP11L1, ANKRA2, PLPBP, CCKBR, CILP, DCAF11, BIRC2, IL6ST,
CCDC144A, PLS1, LOXL2, CD40, CHUK, ACTL7A, PPP1R14B, ZNF771, ADSL, SEC63, INF2, BRAP, XPNPEP2

Down-regulated or lower (65):
- IL16 (interleukin 16)
- ZNF862 (zinc finger protein 862)
- PHC1 (polyhomeotic homolog 1)
- LILRB3 (leukocyte immunoglobulin like receptor B3)
- BSPRY (B-box and SPRY domain containing)
- CCDC33 (coiled-coil domain containing 33)
- RNF34 (ring finger protein 34)
- FAP (fibroblast activation protein alpha)
- PVR (PVR cell adhesion molecule)
- ZRSR2 (zinc finger CCCH-type, RNA binding motif and serine/arginine rich 2)
- PIK3C2B (phosphatidylinositol-4-phosphate 3-kinase catalytic subunit type 2 beta)
- PCM1 (pericentriolar material 1)
- TSPAN4 (tetraspanin 4)
- NRAS (NRAS proto-oncogene, GTPase)
- ANAPC5 (anaphase promoting complex subunit 5)
- DAXX (death domain associated protein)
- ATP8B2 (ATPase phospholipid transporting 8B2)
- UBE3B (ubiquitin protein ligase E3B)
- HCN2 (hyperpolarization activated cyclic nucleotide gated potassium and sodium channel 2)
- HLA-DMA (major histocompatibility complex, class II, DM alpha)
- OXCT1 (3-oxoacid CoA-transferase 1)
- CENPM (centromere protein M)
- CRK (CRK proto-oncogene, adaptor protein)
- ZNF83 (zinc finger protein 83)
- ZPBP (zona pellucida binding protein)
- PVALB (parvalbumin)
- BTNL2 (butyrophilin like 2)
- CAPN1 (calpain 1)
- COMT (catechol-O-methyltransferase)
- TRIB1 (tribbles pseudokinase 1)
- RASA1 (RAS p21 protein activator 1)
- COX7B (cytochrome c oxidase subunit 7B)
- EHD1 (EH domain containing 1)
- NFIB (nuclear factor I B)
- XBP1 (X-box binding protein 1)
- ZNF91 (zinc finger protein 91)
- CNOT4 (CCR4-NOT transcription complex subunit 4)
- CRISP3 (cysteine rich secretory protein 3)
- CACNA1I (calcium voltage-gated channel subunit alpha1 I)
- GPRC5B (G protein-coupled receptor class C group 5 member B)
- COX7A2 (cytochrome c oxidase subunit 7A2)
- ARHGAP33 (Rho GTPase activating protein 33)
- ZSCAN12 (zinc finger and SCAN domain containing 12)
- CCNF (cyclin F)
- DDX23 (DEAD-box helicase 23)
- NR2E3 (nuclear receptor subfamily 2 group E member 3)
- INVS (inversin)
- CPNE6 (copine 6)
- ACOT7 (acyl-CoA thioesterase 7)
- PMM2 (phosphomannomutase 2)
- NCK2 (NCK adaptor protein 2)
- FKBP1A (FKBP prolyl isomerase 1A)
- ANKRD12 (ankyrin repeat domain 12)
- GNA15 (G protein subunit alpha 15)
- CYLC1 (cylicin 1)
- CPOX (coproporphyrinogen oxidase)
- NRIP1 (nuclear receptor interacting protein 1)
- PDE4DIP (phosphodiesterase 4D interacting protein)
- ARHGAP25 (Rho GTPase activating protein 25)
- ATP2A3 (ATPase sarcoplasmic/endoplasmic reticulum Ca2+ transporting 3)
- ZYX (zyxin)
- RPL39L (ribosomal protein L39 like)
- PAICS (phosphoribosylaminoimidazole carboxylase and phosphoribosylaminoimidazolesuccinocarboxamide synthase)
- ARFRP1 (ARF related protein 1)
- GFRA2 (GDNF family receptor alpha 2)
